Organism: Homo sapiens
Source: KnockTF
Method: differential expression after knockdown or knockout of a transcription factor or cofactor; direction is not given

Most changed genes, in the source's order (500):
MMP7, STMN4, SYT11, ACTA2, MAPRE3, MCCC2, TUBB3, OPTN, HSPB8, SLC16A6, RRM2, PLAGL2, ACTG2, PLPP1, TYMS, TTR, SIDT2, BCL9, RPRML, ADAM7, CDH18, FRMPD1, EVI5L, ELAPOR1, EHF,
TP53INP2, HDDC2, PIP5K1C, NETO1, DYNLRB1, VCX, GULP1, VIM, RPL21, TMEM14A, IGFBP3, HERC3, CREB3L2, GBP2, RPS7, CAPN13, TBC1D13, REXO1, LRRC31, ATAD2, COL1A1, KLK3, RENBP, RPL29, GPR137B,
DMTN, SOX8, TMEM100, ADH1A, SLC2A3, DR1, LAMB2, ITGA5, TMEM123, PLXNA3, FSCN1, LRRC8A, KRT80, TMEM184B, PIGZ, PI3, TMEFF2, SERBP1, CENPN, MAEA, SUSD2, MYC, LMNB1, ARNT2, CYP4V2,
LYAR, PANX2, CGN, RAB21, RIN2, MED24, HACD1, CRIP1, ZNF385A, TXNRD1, ADH1C, ARG1, MYO1D, AADAT, PNLIPRP3, SLC4A4, CD99L2, PRPS1, MCM4, RAVER2, TMEM79, H2AC6, HMMR, SIPA1L2, CD2AP,
ERO1A, BLOC1S6, CYP3A5, TRAK2, VTA1, CADPS2, OTULINL, SPTAN1, IFNAR1, PLEKHM1, ST6GALNAC6, LCN2, MPHOSPH9, SLC9A1, AGT, DYRK1B, MCUB, SEMA4A, FAM110B, HMGCS2, MAPK8IP1, IPO7, SPATA2, GPD1L, OAT,
AKR1C3, NAP1L5, DNASE2B, PCGF2, SLC39A10, NPC1, STX19, PPIL1, ABCC8, RIMS1, TMPRSS2, SEMA3C, MICAL1, PLPPR2, ANAPC7, FAM107A, MYO6, KCND2, ACTA1, CDK2, CRIP2, ECI1, ACP3, CPT1C, PRPF6,
PDK3, ALCAM, CNBP, CHPT1, PRIM1, DLEU1, SLC16A9, PPAT, RCC1, SORT1, PRUNE2, PIP, PROS1, DAP, NOSTRIN, SPIRE1, SCRN1, KPNA2, FIGNL1, NEU1, CNOT12, OTUD6B, UGT2B11, MRPS34, SYNGR3,
UAP1, SDC4, JADE2, ZNF362, CABLES2, SNORD16, JAG1, CCT6A, TANC1, ACY1, RPL23AP7, KLHDC8B, ARL3, DSG2, CCDC92, PTBP2, CDCA7L, HELZ2, CENPK, CCDC28B, FBXL16, CBX6, TRIM2, AGA, SNORD31,
AQP11, ARHGAP1, SYP, SPRED1, HCP5, CCDC47, USO1, SLC20A2, TFF3, PRPH, TMEM121B, CHAC2, GCSH, LOC149134, PIK3C2B, TMSB4X, DHDDS, STUB1, P2RX4, UGT2B17, APIP, RAB11FIP5, IFI44, RHOG, DGCR2,
GTF3A, MOV10, PLEKHB1, PNPLA6, IFI27, NCAPG2, TNFAIP1, RANBP1, SLC22A5, PSMC4, KLHL1, SEMA4F, SH3GL2, PTMA, ALYREF, TRPM8, STEAP1, ACSL3, SLC36A1, APOF, ADCY9, SHANK3, LCP1, CENPM, PVT1,
PASK, RUSC2, BAZ2B, XPOT, PROM2, CLIP3, SNORD32A, COMMD1, CLDN12, TMEM145, RBP7, TOP2A, OCIAD2, RPS21, RPL26, TBC1D4, SGO1, DPYSL2, AK3, PSAT1, CTIF, MRTFA, KIAA1217, TLL1, MLLT11,
RFC3, GMCL1, WDR45B, SLC25A19, GAS2, UBA3, RXYLT1, DUSP8, LAMC1, TMEM41B, YWHAB, CCL20, OR7E91P, TPP1, GNB4, MRTFB, SNORD35B, SSH2, SPDL1, PIN4, ATP1B1, KLF13, COL9A2, AGPAT5, ZNF219,
PGAM1, AP3S1, SLC37A1, ORAI3, CAVIN1, STK38, GSTA2, PKD2, ZNF609, TBC1D20, ZBTB47, HNRNPA1, SPINT1, GNS, CNEP1R1, STT3B, ERCC6L, VAT1, RIMS3, LRFN4, PKD1, RRAS, SNX5, RSRC1, TLE2,
GMNN, TAX1BP3, ARID3B, ATP6V0A1, ELF3, NAGK, UGT2B10, RRP9, BAMBI, FBXL17, ISG20L2, TSHZ3, MYL6, RAMP1, TUBA3D, REEP1, MYT1, RALYL, HLTF, VGF, LHFPL2, MAD2L1, SLC1A1, RCOR2, GABARAPL1,
EPHB3, RGL3, CCDC6, NUSAP1, FHDC1, YME1L1, NDC1, ZDHHC18, TAF7, CCL8, ATOSB, SLC35A4, HMGB2, PALLD, DNAJB9, SC5D, VASH1, RHOB, NCALD, IRF9, RAB6B, ATG9A, H2AX, PDIA3P1, JUND,
MCM10, PACS1, DLAT, JUN, CCNG2, LGALS1, SETBP1, MOB3A, SRPRA, CELSR2, ARHGEF2, APOBEC3B, GPHRB, PRSS8, XPO7, PPP2R5B, CNOT6, UHRF1, RBL2, TENT5C, SLC30A3, NLRX1, CCDC81, DPY19L3, MRPL20,
DENND2A, FEN1, TUFT1, STXBP3, RNF126, ALG6, MTX3, SESN2, NIP7, HDAC6, APOD, FAM89B, BIRC3, GAL, RRS1, NOS3, AMACR, RAB25, DHFR, CA11, APH1B, ABHD4, ANLN, UGT2B7, CYP2E1,
DTX3, WDR76, BCAT2, DDAH2, MTDH, ZIC2, LIAS, KPNA3, ISG20, LRP8, FIG4, SUSD6, MEF2D, ZBTB20, MVP, VPS36, CCNE2, EPHA1, NPC2, SMPD1, ZBTB45, MMP11, PIGW, SNORA7B, SHISA5,
COXFA4L2, DEFB121, LOC284023, SLC68A1, SRPK1, CHUK, SAMD9, CCDC85B, SLBP, LOC728643, FBXW4, TMED10, CFHR2, SMC4, SLC9A9, IFT57, NHSL1-AS1, SESN3, DUSP1, CHRNB1, DUSP16, CLASP2, GSTA1, CHD9, DDI2,
PIK3C2A, DAGLA, STK4, WDR72, PRR11, SOX4, MIDN, TMEM177, LRRC49, VPS18, NUP54, DDC, AMD1, SPCS3, STAT2, MRPS18B, SLC31A2, MACROH2A2, ASRGL1, P3H1, ZYX, CSGALNACT1, DLG5, MRPL18, SLC38A12

Perturbed factor: ETV1 (DataSet_01_161)
